Set: GSE78199 2 V 1 TAMOXIFEN HUMAN
Species: Homo sapiens
Database: Enrichr library RummaGEO DrugPerturbations 2025
Study: GSE78199
Set type: genes differentially expressed after treatment with a drug or compound
Resource: https://rummageo.com/

Up-regulated or higher (480):
ABCF2, ACOD1, ACTBL2, ACTN1, ADAM11, ADAMTS9, AEN, AK8, AKAP1, ALDH1B1, ALKBH2, ALMS1, ALYREF, AMER1, ANKH, ANKRD13B, ANKRD42, AP3M2, AREG, ARHGDIG, ARMC6, ARRDC4, ARTN, ASPHD1, ASPNAT,
ATP13A3, AXIN1, B3GALNT2, BAG5, BEND3, BMP6, BOP1, BTC, BUB3, BYSL, C11orf24, C1orf226, CA8, CALB2, CALM2, CAV2, CCDC88C, CCND1, CCNE1, CCT2, CCT8, CDC42EP1, CDC42EP2, CDCA7, CDK5R1,
CEBPZ, CENPV, CFH, CGAS, CGREF1, CHPF, CHST15, CISH, CITED4, CLIC4, CLN6, CMTM7, CNN2, COA7, COASY, CORO1A, CORO1C, COXFA4L3, CRTAC1, CS, CTPS1, CTRL, CXCL12, CYB5D1, CYP26B1,
DCAF13, DDX18, DDX24, DDX56, DEPTOR, DKC1, DLC1, DLGAP3, DMRTC1, DNAH7, DNER, DNLZ, DNMBP, DOK7, DPYSL4, DUS3L, DUSP5, DUSP7, E2F4, EEF2KMT, EGR3, EIF3B, ELOVL7, EMP2, ENO2,
EPHA2, EPOP, ERLIN1, ETV5, EXOSC2, FAM216A, FAM86B1, FAR1, FASTKD2, FJX1, FLNA, FMN1, FOXC1, FOXO3, FTSJ1, GAD1, GALNT14, GALP, GART, GCNT1, GEMIN4, GEMIN5, GFOD1, GLB1L2, GNL3,
GOLGA4, GPATCH4, GPR68, GPRIN1, GPSM1, GREB1, GRPR, GRWD1, GTPBP4, GZF1, HDAC11, HDDC2, HERPUD2, HGH1, HIPK1, HIPK3, HMX3, HNRNPA1L2, HNRNPD, HNRNPF, HS3ST3A1, HSF2BP, HSP90AA1, HSPA1A, HSPA8,
HSPH1, ICAM1, ICMT, IDH3A, IFRD2, IGFBP4, IL6ST, INAFM2, INKA2, IPO11, IPO4, IQSEC1, IRX2, ISG20L2, JADE2, KAT2A, KCNK3, KCNK5, KCNK6, KHK, KIF1A, KIF9, KLF16, KLF4, KPNA4,
KREMEN2, KRT81, LDHA, LDLRAD3, LIF, LMNB2, LMX1B, LOXL3, LRP8, LRPPRC, LRRC4, LRRC73, LRRC8B, LRRC8C, LRRFIP2, LSG1, LSM14A, LTV1, LUZP1, LYAR, LYSMD2, MAMLD1, MAP3K21, MAP6D1, MATK,
MDN1, MED13L, METTL1, METTL16, MFSD2A, MGLL, MICAL2, MICB, MORC2, MPP3, MREG, MSH6, MTFP1, MTHFD1L, MTPN, MUC5AC, MYADM, MYBBP1A, MYBL1, MYC, MYEOV, MYO1E, NANP, NAT10, NAT8,
NBPF4, NCBP1, NDC1, NDUFAF4, NDUFAF8, NEIL2, NFXL1, NFYA, NIFK, NIP7, NKAIN1, NKRF, NLE1, NME2, NOB1, NOC3L, NOL11, NOL6, NOL8, NOLC1, NOP14, NOP16, NOP2, NOP56, NOP58,
NOS1AP, NPM3, NPR1, NPY1R, NT5DC3, NTMT1, NUDCD1, NUDT15, NUP160, NXNL2, OLFM1, OLFML3, OSMR, P2RX5, PAQR3, PAQR4, PDCD11, PDCD2L, PDSS1, PDXK, PES1, PFAS, PGAM5, PGR, PIAS2,
PIGW, PLAUR, PLD6, PLEKHO1, PLK3, PODXL, PODXL2, POLR1A, POLR1B, POLR1D, POLR1E, POLR1G, POLR3E, POLR3G, POM121C, PPAN-P2RY11, PPARGC1B, PPIF, PPRC1, PPY, PRAG1, PRKAR1B, PRKX, PRMT1, PRMT5,
PRNP, PRSS23, PTBP3, PTP4A1, PUM3, PUS1, PUS7, PWP2, PYCR3, PYDC1, PYGO1, QKI, QSOX2, QTRT2, RAB36, RAMP3, RAP2B, RARA, RASGEF1A, RBM14-RBM4, RBM24, RCL1, RELT, RHPN2, RIOK1,
RMC1, RMDN3, RNPS1, RPF2, RPP40, RRN3, RRP12, RRP1B, RRS1, RSL1D1, RTF1, RTL6, RUNX2, RUVBL1, RUVBL2, S100A6, SAMD15, SAR1B, SCO2, SEC14L2, SEC24B, SEC63, SEH1L, SELENOI, SEPTIN5,
SEPTIN9, SFXN4, SGK1, SGK3, SH2D5, SH3BP1, SH3PXD2B, SHH, SINHCAF, SLC10A3, SLC12A8, SLC16A1, SLC16A6, SLC1A1, SLC22A4, SLC22A5, SLC25A22, SLC29A1, SLC35F6, SLC39A14, SLC39A4, SLC41A1, SLC7A1, SLC7A2, SLIRP,
SLX9, SMG1, SMKR1, SMOX, SNAPC1, SOCS4, SORD, SOX3, SPATA46, SPOCK1, SPTLC1, SRF, STC2, STMN3, SYT10, TAF4B, TASOR2, TBC1D14, TCOF1, TERT, TET2, TEX10, TEX2, TFAP2C, TFAP4,
TFF1, TGFA, TGFBI, THAP12, THG1L, THSD4, THUMPD1, TIAM1, TIMP3, TLCD3A, TLN1, TMEM170B, TMEM201, TMEM216, TMEM231, TMEM43, TMOD2, TMPRSS3, TNFRSF10B, TNRC6A, TNS4, TP53, TRAP1, TRIAP1, TRIM47,
TRMT10C, TRMT61A, TRMU, TSEN2, TSR1, TUBB3, TWNK, TXLNG, UBAP2L, UBE2Q2, UCK2, URB2, USP15, USP36, USP48, UTP20, UTP4, VCAN, VGF, VXN, WDR12, WDR3, WDR35, WDR36, WDR4,
WDR43, WDR5, WDR74, WDR75, WNT10B, WNT7B, XBP1, XPO5, XYLB, YES1, YWHAH, ZBED4, ZBTB11, ZBTB2, ZBTB24, ZFYVE21, ZIC5, ZNF121, ZNF146, ZNF280C, ZNF469, ZNF48, ZNF485, ZNF488, ZNF516,
ZNF529, ZNF562, ZNF669, ZNRF3, ZYX

Down-regulated or lower (308):
A2ML1, ABCB6, ABCC5, ABHD12, ACP3, ACSS1, ADAMTS19, ADD3, ADGRF4, AGBL5, AGL, AGR2, AGR3, ALPK1, ALS2CL, ANK3, ANKIB1, ANKMY2, ANKRD22, ANXA9, APAF1, AREG, ARHGAP18, ARHGAP20, ARHGEF28,
ARHGEF40, ARL4A, ARRB1, ARSD, ASPG, ASPM, ATP10D, ATP13A4, ATP7A, ATP8A1, ATP8B2, BACE1, BASP1, BAZ2B, BCAS1, BLNK, BMF, BNIP3L, BRCC3, BUB1, C11orf52, C1QTNF3, C2orf68, CAB39L, CACFD1,
CAPN5, CARD6, CARD8, CCDC159, CCDC68, CCDC83, CCDC92, CCSER1, CDC25C, CDH19, CDK19, CERS2, CGN, CHEK2, CLEC3A, CNTRL, COBLL1, COG4, COL6A6, COL9A2, CPAMD8, CRACDL, CRY2, CRYBG1, CRYBG2,
CTNNA3, CTSV, DACH2, DCP2, DENND1B, DENND2C, DHCR24, DIAPH2, DLG5, DLGAP5, DNASE1, DSCAM, DUSP2, ECI1, ELF5, ENPP1, ENPP4, ENPP5, EPB41L2, EPHA6, EPN3, EPS8, ERBB4, FAM114A1, FAM13A,
FAM43A, FGF13, FGGY, FGR, FHIP1A, FHIP2A, FMO4, FOXN3, FRAT1, FRRS1, GALM, GRAMD1C, GREB1L, GXYLT1, HAUS4, HDAC5, HFE, HID1, HMGCL, HMGN3, HMMR, HOXC4, HSD17B11, ID1, IDH1,
IKZF2, IL1RAP, INSIG1, KIAA0040, KIAA0319L, KIFAP3, KLHL28, KYNU, LBR, LGALS8, LGR4, LHFPL2, LIMA1, LIPH, LMOD1, LNX1, LRATD1, LRFN2, LRP11, LRP1B, MAB21L4, MAP2K6, MAPK10, MB, MCEE,
MCRIP1, METAP2, MIA3, MIGA1, MINDY1, MLLT3, MMD, MUC20, MYRIP, N4BP2, NAALADL2, NBR1, NCAM2, NCAPD2, NCEH1, NCOA3, NDC80, NEBL, NIPAL3, NLRP4, NR1D2, NRK, NUCKS1, NUMA1, NXPE3,
OTOR, PABPC4L, PACS1, PALM3, PCDH10, PCDH17, PCED1B, PCMTD1, PDE5A, PDE7B, PGLYRP2, PHOSPHO2, PIGP, PIGU, PIKFYVE, PIR, PKD1L2, PKHD1L1, PLA2G4F, PLCB1, PLEKHA6, PLEKHG6, PLEKHH1, PLEKHH2, PLEKHM3,
PLPP1, PNKD, PPARA, PPFIBP2, PPP1R1C, PRKAB2, PRKCSH, PRRT1B, PTER, PUS10, RAB27B, RAP1GAP, RBL2, RBM47, RECQL, RGS17, RHOBTB3, RHOC, RIN2, RNF11, RNF43, S100A10, SALL4, SAMTOR, SASH1,
SCNN1A, SCNN1G, SEC22B, SEMA3E, SEPSECS, SEPTIN10, SERPINB1, SESN3, SGMS1, SGMS2, SH2D4A, SH3BGRL, SH3GL1, SHMT1, SHROOM3, SIX4, SLC12A1, SLC17A5, SLC22A15, SLC2A12, SLC35A3, SLC35F5, SLC37A1, SLC5A4, SLFN5,
SLITRK6, SMIM30, SNCAIP, SNX24, SORL1, SOS2, SOX2, ST3GAL4, ST8SIA4, STARD10, SULT2B1, SUN2, SYT1, TAB3, TACC1, TBC1D5, TCAF1, TENT5C, TESK2, TLN2, TMEM135, TMEM205, TMEM37, TMEM41B, TMEM94,
TMPRSS11E, TMT1A, TNRC6B, TOM1L2, TOP6BL, TRERF1, TRIM23, TRIM68, TRPV6, TSPAN12, TTC21B, TTC6, TVP23C-CDRT4, UFL1, UGT1A5, UGT2B15, UGT2B17, UNC13D, UNC5C, UPK3B, UTRN, VAMP5, VPS45, WBP1, WDR37,
WWOX, XRN1, ZC3H6, ZMYND8, ZNF429, ZNF76, ZNF804A, ZSCAN30
